# CRCGN009_HEPG2_24H:E14

Organism: Homo sapiens
Source: Harmonizome dataset Carcinogenome Chemical Perturbation Carcinogenicity Signatures
Set type: small molecule perturbation
Association: gene-small molecule perturbation associations by differential expression of gene following small molecule perturbation
Measurement: gene expression by L1000 assay

clotrimazole 10.28 um perturbation at 24 h in HEPG2 (Carcinogenome)

Increased expression (73):
LCN2, CHMP6, PPARG, INPP4B, SNAP25, HERC6, MAP7, NUDT9, CCNF, TRIB3, EIF4EBP1, ALAS1, PCK2, VAT1, HOXA10, CCDC92, MTHFD2, GPER1, DDIT4, TATDN2, MYLK, PRR15L, CASP2, NOTCH1, GATA2,
INPP1, RFNG, EPHB2, EPHA3, CIAO3, BAMBI, GRB10, SLC6A13, BACE2, ZFP36, FAR2, CXCR4, SLC43A1, CNPY3, TXNRD1, MAPKAPK2, MCUR1, E2F2, RAP1GAP, GARS1, UBQLN2, PLSCR1, CDC45, GFOD1, SQSTM1,
EVL, NFASC, RUNDC3A, PTCH2, CPNE7, ADM2, RAP1GDS1, EFCC1, CORO1A, TMEM74B, HOXA10-HOXA9, DSG2, KIFC3, MAPK8IP3, SLC22A11, CCP110, POLD4, ECD, EVX1, INA, KCNJ6, GPSM2, PHGDH

Decreased expression (47):
LDHD, CD320, CCNB2, IARS2, CCNB1, PEG10, ADI1, IDH1, TCTN1, ZNF274, HMGCR, NFKBIA, ST6GALNAC2, CHMP4B, ZMIZ1, CDK1, NRIP1, ALDOC, ITGB1BP1, PLEKHJ1, PDZD2, EDN1, BNIP3L, GNAS, VDAC1,
ITGAE, FGFR4, CTNND1, BNIP3, PRPF4, HMGCS1, REEP5, OXA1L, HMG20B, KLHDC2, PKIG, SHCBP1, UNC119B, RRAS2, GTF2E1, EGF, CCDC106, RNF111, NOL11, CDC23, PGAM4, MELK
